Gene list: Folic acid_NCI-H661
Species: Homo sapiens
Database: Harmonizome dataset Tahoe Therapeutics Tahoe 100M Perturbation Atlas
Description: Folic acid perturbation in NCI-H661 cell line (Tahoe Therapeutics)
Set type: drug perturbation
Association: gene-drug perturbation associations by differential expression of gene following drug perturbation
Measurement: gene expression by RNA-seq

Increased expression (100):
- CADM2 (cell adhesion molecule 2)
- ADGRL2 (adhesion G protein-coupled receptor L2)
- CDH10 (cadherin 10)
- PRTG (protogenin)
- FOXP2 (forkhead box P2)
- ERBB4 (erb-b2 receptor tyrosine kinase 4)
- PARD3B (par-3 family cell polarity regulator beta)
- SEMA3C (semaphorin 3C)
- PCDH9 (protocadherin 9)
- DST (dystonin)
- DOCK5 (dedicator of cytokinesis 5)
- HS3ST5 (heparan sulfate-glucosamine 3-sulfotransferase 5)
- PCLO (piccolo presynaptic cytomatrix protein)
- ADGRV1 (adhesion G protein-coupled receptor V1)
- CTNNA2 (catenin alpha 2)
- COL11A1 (collagen type XI alpha 1 chain)
- SAMD4A (sterile alpha motif domain containing 4A)
- SORBS2 (sorbin and SH3 domain containing 2)
- PHIP (PHIP subunit of CUL4-Ring ligase complex)
- ZEB2 (zinc finger E-box binding homeobox 2)
- RBMS3 (RNA binding motif single stranded interacting protein 3)
- TSC22D2 (TSC22 domain family member 2)
- CTNNA3 (catenin alpha 3)
- PUM1 (pumilio RNA binding family member 1)
- DYRK1A (dual specificity tyrosine phosphorylation regulated kinase 1A)
- CSRNP3 (cysteine and serine rich nuclear protein 3)
- PLPP1 (phospholipid phosphatase 1)
- PEG10 (paternally expressed 10)
- VPS13B (vacuolar protein sorting 13 homolog B)
- LYST (lysosomal trafficking regulator)
- RAPGEF2 (Rap guanine nucleotide exchange factor 2)
- ELF2 (E74 like ETS transcription factor 2)
- IGF2BP3 (insulin like growth factor 2 mRNA binding protein 3)
- ZNF608 (zinc finger protein 608)
- ANK2 (ankyrin 2)
- ARHGAP24 (Rho GTPase activating protein 24)
- ADGRL3 (adhesion G protein-coupled receptor L3)
- ANKRD33B (ankyrin repeat domain 33B)
- NFAT5 (nuclear factor of activated T cells 5)
- ENAH (ENAH actin regulator)
- GLS2 (glutaminase 2)
- FNDC3B (fibronectin type III domain containing 3B)
- DENND4A (DENN domain containing 4A)
- ADGRG6 (adhesion G protein-coupled receptor G6)
- SLIT2 (slit guidance ligand 2)
- CDH6 (cadherin 6)
- BACH2 (BACH transcriptional regulator 2)
- FARP1 (FERM, ARH/RhoGEF and pleckstrin domain protein 1)
- OSBPL10 (oxysterol binding protein like 10)
- PHLPP1 (PH domain and leucine rich repeat protein phosphatase 1)
- PCDH18 (protocadherin 18)
- MED12L (mediator complex subunit 12L)
- ITSN2 (intersectin 2)
- ERBIN (erbb2 interacting protein)
- HYCC1 (hyccin PI4KA lipid kinase complex subunit 1)
- CABLES1 (Cdk5 and Abl enzyme substrate 1)
- BCAS3 (BCAS3 microtubule associated cell migration factor)
- RBM20 (RNA binding motif protein 20)
- CDH19 (cadherin 19)
- RABGAP1L (RAB GTPase activating protein 1 like)
- PPP4R1 (protein phosphatase 4 regulatory subunit 1)
- ARHGEF4 (Rho guanine nucleotide exchange factor 4)
- RREB1 (ras responsive element binding protein 1)
- PRKAG2 (protein kinase AMP-activated non-catalytic subunit gamma 2)
- EEF2 (eukaryotic translation elongation factor 2)
- MDFIC (MyoD family inhibitor domain containing)
- AGTPBP1 (ATP/GTP binding carboxypeptidase 1)
- PALLD (palladin, cytoskeletal associated protein)
- NPAS3 (neuronal PAS domain protein 3)
- UBE3C (ubiquitin protein ligase E3C)
- ZFAND3 (zinc finger AN1-type containing 3)
- TLK2 (tousled like kinase 2)
- SREBF2 (sterol regulatory element binding transcription factor 2)
- ADAM10 (ADAM metallopeptidase domain 10)
- ROBO1 (roundabout guidance receptor 1)
- RICTOR (RPTOR independent companion of MTOR complex 2)
- SEMA3A (semaphorin 3A)
- PDE4D (phosphodiesterase 4D)
- PCCA (propionyl-CoA carboxylase subunit alpha)
- ZC3H13 (zinc finger CCCH-type containing 13)
- ERC1 (ELKS/RAB6-interacting/CAST family member 1)
- COL6A3 (collagen type VI alpha 3 chain)
- USP53 (ubiquitin specific peptidase 53)
- TENM3 (teneurin transmembrane protein 3)
- BMPR1A (bone morphogenetic protein receptor type 1A)
- HDAC9 (histone deacetylase 9)
- ARID1A (AT-rich interaction domain 1A)
- TMTC2 (transmembrane O-mannosyltransferase targeting cadherins 2)
- UTRN (utrophin)
- LPIN2 (lipin 2)
- CWF19L2 (CWF19 like cell cycle control factor 2)
- MED13L (mediator complex subunit 13L)
- TGFB2 (transforming growth factor beta 2)
- MEF2C (myocyte enhancer factor 2C)
- DNAH11 (dynein axonemal heavy chain 11)
- INTS6 (integrator complex subunit 6)
- WNK1 (WNK lysine deficient protein kinase 1)
- ZNF292 (zinc finger protein 292)
- DDAH1 (dimethylarginine dimethylaminohydrolase 1)
- DENND1A (DENN domain containing 1A)

Decreased expression (100):
VIM, PTMA, HSPA5, TMSB10, GAPDH, RPS16, HSP90AA1, HSP90B1, HSP90AB1, RPL19, NUCKS1, TOP2A, TPT1, ARL6IP1, ACTG1, RPS6, RPL31, PABPC1, TMSB4X, RPL35A, RPS8, RPL11, HNRNPA2B1, YWHAE, GNAS,
CALR, YWHAB, RPS25, ZC3HAV1, B2M, MDK, PSMA7, EIF1, RPLP0, RPS21, RPS24, NACA, RTN4, RPL12, RAD21, FTL, DEK, RPL23, RPL34, IMMP2L, MKI67, TCEA1, AHNAK, CSDE1, RPS19,
NAMPT, KPNB1, PGK1, RACK1, TAX1BP1, RPS13, RPS2, RPLP1, HMGB1, SPAG9, COL3A1, CALM2, MYL12B, CBX3, RPL37A, MORF4L2, SEC63, LDHA, KIF5B, NTM, RPL37, PRKDC, HSPD1, RSL1D1, HNRNPH1,
RPS12, B4GALT5, TUBB, ARFGEF2, SGO2, NAP1L1, PFN1, SRP72, RPS27A, RSF1, ITGB1, EMP1, CAPZA1, PSMA6, RPS3, CANX, MATR3, PTGES3, RPL18, PNISR, RDX, RPL28, SF3B2, FNDC3A, PTPN11
